Organism: Homo sapiens
Source: Harmonizome dataset Carcinogenome Chemical Perturbation Carcinogenicity Signatures
Set type: small molecule perturbation
Association: gene-small molecule perturbation associations by differential expression of gene following small molecule perturbation
Measurement: gene expression by L1000 assay

Increased expression (33):
INPP4B, CYCS, PEX11A, CSK, HERC6, LCN2, ABCC5, LOC122526780, RPP38, HSPA1A, RRS1, LYN, FZD7, CEMIP2, KLHL9, EAPP, HLA-DMA, HYOU1, JADE2, NUDT9, CRTAP, NOTCH1, DDX42, LPAR2, PHKA1,
ANO1, TEX10, MMP1, PIEZO1, SNRNP35, KIAA0232, RHOF, EPHA3

Decreased expression (31):
CDC20, ST6GALNAC2, VAT1, OXA1L, PKIG, CCNB1, TLR4, KDM3A, HERPUD1, CDKN1B, PCK2, IARS2, CNDP2, ITGAE, MAP4K4, DNM1L, TLCD3A, CASP7, PCNA, GNAS, NGRN, CCNB2, FGFR4, SYNGR3, RRP12,
RFC2, FBXL12, PTTG1, TXNDC9, USP6NL, ITGA5

Gene list: CRCGN010_HEPG2_24H:A23
hc blue no. 2 2.5 um perturbation at 24 h in HEPG2 (Carcinogenome)
